# Increased/decreased resistance to virus in Vero-E6|VERO C1008, Virus:  Influenza A virus (IAV: Orthomyxovirus A/WSN/1933)

Organism: Chlorocebus sabaeus
Source: BioGRID ORCS
Library: CRISPRn Targeted Library (Flynn, 2021) (CRISPRn, knockout, Cas9)
Format: Pool, positive and negative selection
Genes scored: 890
Analysis: Delta Z scores
Hit criterion: Score.1 (Z-score) < 0.0 AND Score.2 (FDR) <= 0.001 OR Score.1 (Z-score) > 0.0 AND Score.2 (FDR) <= 0.001
Study: Flynn RA (2021), PMID 33743211

A custom mitochondrial mini-pool library was used that targeted 810 mitochondrial proteins to screen for the functional impact of factors that likely associate with SARS-CoV-2 RNA. The viral screen identified genes that confer resistance (pro-viral) or sensitization (anti-viral) when targeted by sgRNAs. These are indicated by a positive Z-score for enrichment (pro-viral genes knocked out) or depletion (anti-viral genes knocked out), respectively, with a conservative significance threshold of  FDR =< 0.001.

Hits (444):
C1orf43, MLXIP, TRAF3, BAX, VDAC2, DEGS1, CYRIB, TRAK1, CTSL, RAB5IF, RHBDD1, PINK1, MTUS1, SLC25A38, VDAC1, BCLAF3, UBIAD1, PTH2, SLC25A25, TMEM14A, SMIM20, TSPOAP1, SRC, SFN, ATP7B,
CHCHD10, BAK1, ETFA, PLD6, TMEM65, SLC25A2, SYNJ2BP, SMCP, ACOT13, DHTKD1, MRPS18C, IMMT, MRPS16, CAVIN1, PRKN, ALAS2, HMGCS2, PC, MMAA, COA8, GRSF1, TFB1M, TIMM17B, LOC103231985, RNF185,
POLG2, TIMM23, TOMM5, SUCLA2, SLC44A1, OXCT2, ATP5PO, ATP5MG, C14orf119, PABPC5, MRPL15, PPM1K, COX7A1, SLC25A15, YRDC, COXFA4, TMPRSS2, SQOR, COQ10A, LOC103243713, AGXT2, MIGA1, YARS2, ECI2, NDUFA7,
ATG4D, AGMAT, TIMM17A, NDUFA8, ALKBH1, RMND1, ACSM3, ROMO1, MRPL3, SPIN1, DDAH2, MRPL23, CNR1, CHDH, MTX3, RNY1, ACSM2A, TOMM7, ARL2, AK3, CPT1C, OAS1, RBFA, NDUFB4, EARS2,
CFAP91, ADPRS, MRPS6, CYCS, MRPL32, AGK, SEPTIN4, SNN, NNT, CABS1, DLD, BOLA3, SLC35F6, NDUFB9, UQCRC1, AK4, NUDT9, PFDN4, CHCHD1, PIF1, MAVS, ATP5F1C, GCDH, PDP1, PLA2G4B,
AFG3L2, BIK, CMC2, CMC1, CEP89, TIMMDC1, VRK2, CSKMT, MTHFD1L, VPS13C, WWOX, HARS2, MRPS9, CYP11A1, SDHAF2, MCL1, OPA3, NDUFA9, LOC103248367, TRMT5, ANK2, SLC25A27, DISC1, NSUN4, UCP1,
ND6, ATP5MC1, RPS3, FASTKD1, 103222876, CHCHD7, C12orf65, SLC25A28, COX6A1, GATB, ARMCX1, MRPS7, HSPD1, YME1L1, COX16, GTPBP3, MRPS25, TRMT61B, ACSS3, SDHAF3, CLPX, MAPK10, SFXN5, ATP5MGL, PARG,
SLC25A53, BRIP1, TMX2, MRPL43, MTX2, CCDC51, PUS10, MRPL41, 103222875, HIBCH, STK11, MRPS5, SLC25A31, SLC25A34, MRRF, SARDH, ATP5F1B, MRPL42, PARL, ABCB7, NDUFV2, SLC9B2, CAPRIN2, TOP1MT, ACSL6,
SLIRP, TRUB2, COX20, D2HGDH, DMPK, BCO2, MRPS2, GLUD2, MRPS31, POLRMT, RUMY1, ATP5MJ, MRPL55, DAP3, TACO1, PIGBOS1, ATP5ME, MRPS15, TMEM135, ARG2, COX2, GIMAP8, COX6B1, ALDH7A1, MRPS11,
MRPS30, SLC25A45, REEP1, MRPS24, SLC25A33, ATP5F1E, DMGDH, PTCD2, TOMM70, UQCC1, SLC25A43, DCTPP1, SERAC1, ACAA2, STARD7, MARS2, MRPS12, STOML2, CYP27A1, BECN1, GHITM, HIRA, NDUFA12, UCP2, FDX1,
AGTPBP1, FASTKD2, CS, BCAT2, TUFM, ACSL1, DARS2, AADAT, THEM5, WDR26, MRPS18A, RNY4, SECISBP2, SAMM50, PCCB, MRPS34, ALDH18A1, SYNE2, RTN4IP1, RARS2, BNIP1, APOOL, MICOS10, TIMM9, NFU1,
ECSIT, TST, KARS1, SIAH3, SHMT2, NDUFB7, MMAB, COX4I1, NUDT1, FTSJ2, NDUFS5, MAOA, TIMM44, TIMM21, FASTKD5, FDXR, MRPL12, ALDH6A1, SLC25A5, FEN1, HSD17B10, AKAP10, SLC25A16, CARS2, STING1,
LETMD1, ATP5F1A, PYCARD, ATPAF2, C1QBP, SLC25A36, COX10, ND3, TCHP, TFB2M, MRPS33, COX7B, MRPL2, PIGY, NGRN, ATAD3A, COX19, OXCT1, TOMM6, MRPL40, DNAJC19, GPAT2, MIMS1, TRMT10C, COA6,
SUPV3L1, UQCRH, NARS2, DGUOK, WDR81, MRPL13, L2HGDH, MRPL33, GFM1, RMDN3, SPNS1, HK2, 103237701, MRPS14, CASP8AP2, AK6, ACOT9, SOD1, PNPT1, AFG1L, PAM16, CAP1, AFG2A, MRPL21, TIMM22,
MRPL35, CLPP, KGD4, MRPL34, NDUFB8, BCL2L1, SUCLG1, ATP5PD, BCS1L, SDHD, SDHB, MTERFD2, FAM73A, TRAK2, COQ4, TXN2, SLC25A1, TAMM41, ERAL1, SARS2, LIG3, PI4KB, RNASET2, UQCC2, MRPL53,
MRPS23, OXSM, CDK1, MFN2, ACSL3, TOMM40, MSTO1, MRPL16, TOMM20, MRPS21, DYNLL1, DLST, SLC25A26, TOP3A, WBSCR16, RAD51, PFDN2, CLPB, GFM2, HTD2, URI1, MRPS18B, SLC25A13, MRPL51, LARS2,
RPS6KB1, TEFM, SLC25A3, MRPL17, SURF1, DHX30, TIMM50, TYMS, PTCD3, COQ5, ZFYVE1, LOC103247084, PARS2, MRPS27, SIRT1, WARS2, IBA57, AARS2, PET112, DHODH, MRPL47, BCKDHA, FARS2, SSBP1, XRCC3,
TRNT1, CABIN1, MRPS35, OGT, BLOC1S1, MRPL19, COQ2, ABL1, NDUFS8, OPA1, DMAC2, UBA1, DHFR, MRPL50, TRIAP1, COX15, MRPL57, 103228792, VARS2

Cells: Vero-E6|VERO C1008 (African green monkey kidney cell line)
Setup: Virus Exposure, 7 Days, Virus:  Influenza A virus (IAV: Orthomyxovirus A/WSN/1933)
Phenotype: response to virus
